ARL17B
Homo sapiens, Harmonizome dataset LINCS L1000 CMAP CRISPR Knockout Consensus Signatures

ADP ribosylation factor like GTPase 17B (NCBI Entrez Gene Database, 100506084)

Link: https://ncbi.nlm.nih.gov/gene/100506084
Set type: gene perturbation
Association: gene-gene associations by differential expression of gene A following perturbation of gene B
Measurement: gene expression by L1000 assay

Increased expression (250):
HERPUD1, LTF, TMSB15A, CXCL9, CHI3L1, CCL19, BASP1, PTGS2, IDO1, TBC1D9, SPTSSA, SERPINE2, TMEM158, RPA3, S100A8, RAD23B, TIMM22, ALCAM, CYP1B1, DCK, FGL2, COBLL1, PEA15, MAD2L1, ANPEP,
CSTA, FCER1A, ARNT2, ZBTB18, VCAM1, PCP4, SCGB1D2, C4BPA, PRKAR2B, DNAJA3, TOX3, CXCL13, CD40, FAM3C, TXNDC9, HSD11B1, SLC15A2, BNIP3, JCHAIN, ATF1, ITGAE, COMMD8, APLP2, S100A9, SLC37A4,
SOCS5, SC5D, PDGFC, CLGN, CPB1, HAUS3, UAP1, ADO, TARP, CST7, NPTN, MGAT2, TMEM165, PPP2R3C, NMU, TFEC, H2BC12, TGFBI, NRGN, RAPSN, DCXR, SLC3A1, CCNG2, FGR, LRRC40,
MRPL13, ASF1A, TGFB1, MS4A1, DHCR7, CP, LOXL1, IGSF6, FBXO3, SLBP, MAP7, CSF2RB, H1-2, CXCL10, GNG10, SUB1, RAD51AP1, SEC23A, CALD1, SKP2, NUSAP1, RAB11FIP2, CKS1B, CLU, PLPPR1,
SGMS1, KDELR2, MSMO1, VTCN1, CXCL11, ST6GAL1, ELOVL5, TRIB2, ADAM9, MICAL2, FKBP1B, SSX2IP, GCLC, KAT2B, FTH1, GNAO1, TIMM9, CEBPA, PPA2, SLC5A6, TMEM106B, C1D, PLEKHF2, HBD, LBR,
PLEK, GCA, GTF2A2, NR2F1, MCM6, NSL1, AP3S1, FASN, EIF4E, CCL2, CCDC85B, CD84, PDP1, IRF8, CA2, CLIC2, CD8A, FNDC3A, MFF, ORC1, AP5M1, ST18, MIOS, IL10RA, ZCCHC10,
MLF2, THAP12, GZMB, SNX10, CHN2, CRYM, GUCY1A1, TMX1, CDK1, LRIF1, INSIG1, MMP9, FASTKD3, ERI2, POLB, ZNF184, ABHD10, SETMAR, CDC42EP3, DBF4, SLC20A1, NETO2, C1orf115, NOTCH2, TPSAB1,
PHACTR2, CPA3, LEPR, AKR1C3, INSIG2, RNF167, WASF1, PRKACB, RTN1, EAF2, CRYL1, CMAHP, TNFSF13B, EXT1, SIKE1, FGFR3, CYP27B1, TSPAN5, CST3, TMED7, ZNF124, VRK1, SLCO4A1, COPS4, PROM1,
HLA-DOB, EIF2AK2, CYB5A, ADI1, GUCY1B1, C1orf174, HMGN5, ATP10D, MMP7, WDR41, USP1, EMX2, RAP1GDS1, CNTNAP2, KRT5, RACGAP1, ACSM3, G0S2, MRPS28, CHN1, GZMK, ZNF468, CLEC4A, AZGP1, RMI1,
GLS, PKM, CLEC7A, ANKRD36, PLA2G7, RRAGA, APOBEC3G, INPP5A, TNFAIP8, PPM1B, PGRMC2, HDAC2, CENPU, HSD17B6, BET1, TDO2, LST1, THAP7, BMI1, RCAN2, RAB38, S100A4, MPC2, CNN3, CCL5

Decreased expression (249):
IFI27, HSPA1A, MX1, CRYAB, BMP2, HSPB8, FCGBP, HSPB1, CHAC1, AQP3, CCN2, CXCL8, ASS1, DLK1, MAST4, ATF3, RNASET2, FABP7, SPRR3, TENT5A, MBOAT7, MSLN, LGALS3BP, KLF6, KLK10,
THBS4, TRAF3IP2, DHRS2, OAS1, TNNC1, MYBPC1, TFF1, PTHLH, MX2, FAM107A, MATN2, ACTG2, ACTA1, ISG15, AKAP12, RBM34, OPHN1, ZMAT3, ERAP2, OAS3, PLK1, RHOBTB3, ARHGEF6, RRAD, CXCL14,
SRPX2, IKBKE, LMCD1, KRT13, POSTN, NEBL, TNNC2, CXCL1, HBEGF, MAGEA3, TCN1, MVP, AMDHD2, ADAMTS5, KLHL41, GPRC5A, RGS5, LY6D, DES, LYPD1, LRRN3, FXR1, ZC3HAV1, INAVA, SYNM,
DOK5, EEIG1, LAMA2, IFI6, AKR1B10, TNNI1, NRCAM, PIM1, NOLC1, SASH1, ITM2C, NPIPB3, SLN, MGLL, SPRR2B, SMPX, ARL14, ECM1, SEMA3B, MEG3, MYL1, MAFF, INSR, HERC6, CYP4B1,
CORO1A, ALDH3B1, IL36G, GPX2, SERPINB1, C3, TACC2, PHIP, VNN1, KLK11, NES, IER5, CSRP3, TNFRSF10B, MAGEA12, DDX21, ELF3, RBMS1, CHMP2A, OLFML3, LIF, PABPC4, PODXL, RHCG, WASHC4,
CLEC11A, SLC67A1, TAOK3, ZNF91, MYL2, HOMER1, SPINK1, MEN1, GPC3, EDN3, SLC35G2, COL9A3, CAND2, ABCG2, CXCL5, LRP4, RFTN1, LGALS4, ARID4A, ZMYND8, MYOZ2, GATA6, CFD, BHLHE41, GOLGA8H,
BAG3, ANOS1, MAN1C1, AK1, TTN, TM4SF1, PHLDA1, TARBP1, EIF3F, MYL11, GYPC, CLIC5, RBPMS, DSG3, EMP1, SOBP, IL33R, NT5C2, OXTR, MYBPC2, TPM3, IFITM1, RNF128, PLCE1, CDKN1A,
EIF6, CDV3, NELL2, KARS1, MAGED2, BMP7, MMP19, CDH1, NPTX2, PNMA2, KRT20, ETFB, CKM, RTCA, WNK1, TGFBR3, FAM50A, ZNF160, PLK2, ADGRG6, KCNJ16, CHST11, SMAD3, SAMD9, ATP1A2,
STATH, CAPN3, MKNK2, NOL3, DDB2, PEG3, S100A10, GCNT3, PTN, MLXIP, DCHS1, CXADR, ZNF721, IMPDH2, IFIT1, CYP3A5, ACTC1, OLFML2A, QPRT, TIMP4, FNDC3B, POU4F1, MMP3, MAB21L2, COLGALT2,
COL2A1, TPPP3, HEY1, CTSE, BAALC, PKNOX2, ISG20, ADGRG2, ACKR3, USP13, MIA, PELI1, CLTB, CHGB, KLK13, IRF7, CYBA, PFKFB3, NMRK1, FHL1, ABLIM1, WEE1, IPO7, SPATS2L
